Organism: Homo sapiens
Source: Enrichr library LINCS L1000 Chem Pert
Set type: genes differentially expressed after treatment with a drug or compound
Resource: https://clue.io/

Up-regulated or higher (141):
- AASS (aminoadipate-semialdehyde synthase)
- ACSBG1 (acyl-CoA synthetase bubblegum family member 1)
- ADCY2 (adenylate cyclase 2)
- ADCYAP1 (adenylate cyclase activating polypeptide 1)
- ADH5 (alcohol dehydrogenase 5 (class III), chi polypeptide)
- AK2 (adenylate kinase 2)
- AKAP8L (A-kinase anchoring protein 8 like)
- AKR1C3 (aldo-keto reductase family 1 member C3)
- ALDH1A3 (aldehyde dehydrogenase 1 family member A3)
- ANGPT2 (angiopoietin 2)
- AP2S1 (adaptor related protein complex 2 subunit sigma 1)
- APOE (apolipoprotein E)
- APOOL (apolipoprotein O like)
- ARHGAP33 (Rho GTPase activating protein 33)
- ARHGAP35 (Rho GTPase activating protein 35)
- ARHGEF3 (Rho guanine nucleotide exchange factor 3)
- ARL6IP1 (ARL6 interacting reticulophagy regulator 1)
- ASRGL1 (asparaginase and isoaspartyl peptidase 1)
- ATP11A (ATPase phospholipid transporting 11A)
- ATP2B3 (ATPase plasma membrane Ca2+ transporting 3)
- ATP6V0A1 (ATPase H+ transporting V0 subunit a1)
- BAP1 (BRCA1 associated deubiquitinase 1)
- BBX (BBX high mobility group box domain containing)
- BCLAF1 (BCL2 associated transcription factor 1)
- BRD3OS (BRD3 opposite strand)
- C11orf71 (chromosome 11 open reading frame 71)
- C3AR1 (complement C3a receptor 1)
- C5 (complement C5)
- CALM3 (calmodulin 3)
- CAPZA2 (capping actin protein of muscle Z-line subunit alpha 2)
- CCDC59 (coiled-coil domain containing 59)
- CCL25 (C-C motif chemokine ligand 25)
- CCND2 (cyclin D2)
- CCR9 (C-C motif chemokine receptor 9)
- CD44 (CD44 molecule (IN blood group))
- CD84 (CD84 molecule)
- CDC40 (cell division cycle 40)
- CDC45 (cell division cycle 45)
- CDH3 (cadherin 3)
- CEP76 (centrosomal protein 76)
- CFH (complement factor H)
- CNOT8 (CCR4-NOT transcription complex subunit 8)
- CNTN1 (contactin 1)
- COPZ2 (coat protein complex I subunit zeta 2)
- CTBS (chitobiase)
- CTDP1 (CTD phosphatase 1)
- DCLK1 (doublecortin like kinase 1)
- DICER1 (dicer 1, ribonuclease III)
- DNAI2 (dynein axonemal intermediate chain 2)
- DPM2 (dolichyl-phosphate mannosyltransferase subunit 2, regulatory)
- DUSP5 (dual specificity phosphatase 5)
- EDA (ectodysplasin A)
- EDA2R (ectodysplasin A2 receptor)
- EDEM3 (ER degradation enhancing alpha-mannosidase like protein 3)
- EI24 (EI24 autophagy associated transmembrane protein)
- EN1 (engrailed homeobox 1)
- EPOR (erythropoietin receptor)
- ERC2 (ELKS/RAB6-interacting/CAST family member 2)
- ERG (ETS transcription factor ERG)
- ETHE1 (ETHE1 persulfide dioxygenase)
- FAM149B1 (family with sequence similarity 149 member B1)
- FN1 (fibronectin 1)
- FOXC2 (forkhead box C2)
- GABRB3 (gamma-aminobutyric acid type A receptor subunit beta3)
- GLP2R (glucagon like peptide 2 receptor)
- GPC1 (glypican 1)
- GPR107 (G protein-coupled receptor 107)
- GPR22 (G protein-coupled receptor 22)
- GULP1 (GULP PTB domain containing engulfment adaptor 1)
- GYG2 (glycogenin 2)
- HEMK1 (HemK methyltransferase 1, mitochondrial release factors N(5)-glutamine)
- HNF4G (hepatocyte nuclear factor 4 gamma)
- HOMER2 (homer scaffold protein 2)
- HSP90B1 (heat shock protein 90 beta family member 1)
- HSPH1 (heat shock protein family H (Hsp110) member 1)
- HTR5A (5-hydroxytryptamine receptor 5A)
- HUS1 (HUS1 checkpoint clamp component)
- HYMAI (hydatidiform mole associated and imprinted)
- IDS (iduronate 2-sulfatase)
- IFI44L (interferon induced protein 44 like)
- IGFBP1 (insulin like growth factor binding protein 1)
- IGHM (immunoglobulin heavy constant mu)
- ISG20L2 (interferon stimulated exonuclease gene 20 like 2)
- ITGA4 (integrin subunit alpha 4)
- JPT2 (Jupiter microtubule associated homolog 2)
- KIF18B (kinesin family member 18B)
- LAP3 (leucine aminopeptidase 3)
- MELK (maternal embryonic leucine zipper kinase)
- MIA2 (MIA SH3 domain ER export factor 2)
- MNAT1 (MNAT1 component of CDK activating kinase)
- MTHFD2 (methylenetetrahydrofolate dehydrogenase (NADP+ dependent) 2, methenyltetrahydrofolate cyclohydrolase)
- NABP1 (nucleic acid binding protein 1)
- NOTCH1 (notch receptor 1)
- NPEPL1 (aminopeptidase like 1)
- NR4A2 (nuclear receptor subfamily 4 group A member 2)
- NREP (neuronal regeneration related protein)
- ODR4 (odr-4 GPCR localization factor homolog)
- OR10H2 (olfactory receptor family 10 subfamily H member 2)
- P4HA2 (prolyl 4-hydroxylase subunit alpha 2)
- PCDH7 (protocadherin 7)
- PHGDH (phosphoglycerate dehydrogenase)
- PKLR (pyruvate kinase L/R)
- PLSCR2 (phospholipid scramblase 2)
- PLXDC1 (plexin domain containing 1)
- PLXNA1 (plexin A1)
- PODXL (podocalyxin like)
- POLD4 (DNA polymerase delta 4, accessory subunit)
- PPAN (peter pan homolog)
- PPCDC (phosphopantothenoylcysteine decarboxylase)
- PRCP (prolylcarboxypeptidase)
- PRX (periaxin)
- PTK2B (protein tyrosine kinase 2 beta)
- PTMA (prothymosin alpha)
- PTPRJ (protein tyrosine phosphatase receptor type J)
- RARB (retinoic acid receptor beta)
- REEP4 (receptor accessory protein 4)
- REEP5 (receptor accessory protein 5)
- RFPL2 (ret finger protein like 2)
- RFX1 (regulatory factor X1)
- RGS5 (regulator of G protein signaling 5)
- RPA1 (replication protein A1)
- RPL18 (ribosomal protein L18)
- RREB1 (ras responsive element binding protein 1)
- SH3BP5 (SH3 domain binding protein 5)
- SIKE1 (suppressor of IKBKE 1)
- SLC22A1 (solute carrier family 22 member 1)
- SLC29A1 (solute carrier family 29 member 1 (Augustine blood group))
- SLC30A10 (solute carrier family 30 member 10)
- SLC3A2 (solute carrier family 3 member 2)
- SOX11 (SRY-box transcription factor 11)
- SPDL1 (spindle apparatus coiled-coil protein 1)
- SPPL2B (signal peptide peptidase like 2B)
- SSTR3 (somatostatin receptor 3)
- SUV39H1 (SUV39H1 histone lysine methyltransferase)
- TBC1D1 (TBC1 domain family member 1)
- UBE2C (ubiquitin conjugating enzyme E2 C)
- UBQLN2 (ubiquilin 2)
- UTP14A (UTP14A small subunit processome component)
- UTP25 (UTP25 small subunit processome component)
- VWA7 (von Willebrand factor A domain containing 7)
- ZNF586 (zinc finger protein 586)

Down-regulated or lower (54):
- DTNA (dystrobrevin alpha)
- CCDC33 (coiled-coil domain containing 33)
- NUMA1 (nuclear mitotic apparatus protein 1)
- GABRA4 (gamma-aminobutyric acid type A receptor subunit alpha4)
- PUM2 (pumilio RNA binding family member 2)
- RECK (reversion inducing cysteine rich protein with kazal motifs)
- PSMD10 (proteasome 26S subunit, non-ATPase 10)
- ASGR1 (asialoglycoprotein receptor 1)
- EHD1 (EH domain containing 1)
- KIF14 (kinesin family member 14)
- SMNDC1 (survival motor neuron domain containing 1)
- HAND2 (heart and neural crest derivatives expressed 2)
- FDFT1 (farnesyl-diphosphate farnesyltransferase 1)
- CTTN (cortactin)
- GPR88 (G protein-coupled receptor 88)
- BCAT1 (branched chain amino acid transaminase 1)
- CGREF1 (cell growth regulator with EF-hand domain 1)
- STAT5B (signal transducer and activator of transcription 5B)
- ATP6V0A1 (ATPase H+ transporting V0 subunit a1)
- RUVBL1 (RuvB like AAA ATPase 1)
- LIPA (lipase A, lysosomal acid type)
- FCGBP (Fc gamma binding protein)
- LPGAT1 (lysophosphatidylglycerol acyltransferase 1)
- NALF2 (NALCN channel auxiliary factor 2)
- ENPP4 (ectonucleotide pyrophosphatase/phosphodiesterase 4)
- NRAS (NRAS proto-oncogene, GTPase)
- DCPS (decapping enzyme, scavenger)
- SPAG7 (sperm associated antigen 7)
- CACNA1I (calcium voltage-gated channel subunit alpha1 I)
- FLOT1 (flotillin 1)
- JMJD6 (jumonji domain containing 6, arginine demethylase and lysine hydroxylase)
- BHLHE40 (basic helix-loop-helix family member e40)
- RAC2 (Rac family small GTPase 2)
- GOLPH3 (golgi phosphoprotein 3)
- B4GALT7 (beta-1,4-galactosyltransferase 7)
- ADK (adenosine kinase)
- FKBP4 (FKBP prolyl isomerase 4)
- DENR (density regulated re-initiation and release factor)
- NOS3 (nitric oxide synthase 3)
- PLAAT1 (phospholipase A and acyltransferase 1)
- GFPT1 (glutamine--fructose-6-phosphate transaminase 1)
- COPB2 (coat protein complex I subunit beta 2)
- AKR1C1 (aldo-keto reductase family 1 member C1)
- FMO2 (flavin containing dimethylaniline monoxygenase 2)
- DCP1A (decapping mRNA 1A)
- HROB (homologous recombination factor with OB-fold)
- ASMT (acetylserotonin O-methyltransferase)
- ARID3B (AT-rich interaction domain 3B)
- CCDC40 (coiled-coil domain 40 molecular ruler complex subunit)
- LRP3 (LDL receptor related protein 3)
- CLN5 (CLN5 lysosomal BMP synthase)
- ZNF821 (zinc finger protein 821)
- PLEKHH3 (pleckstrin homology, MyTH4 and FERM domain containing H3)
- DHRS2 (dehydrogenase/reductase 2)

Gene list: CPC006 HT29 6H-curcumin-48.0
